Set: Up-regulated Genes In Cortex Of 6 Mon HD Q140 Mice Vs Q20 GSE78272
Species: Mus musculus
Database: Enrichr library HDSigDB Mouse 2021
Study: GSE78272
Set type: gene signatures collected for Huntington's disease research
Resource: https://www.hdinhd.org/

Genes (195):
Acsl5, Adam11, Adamts20, Adcy1, Adcy6, Adcy8, Aloxe3, Anapc5, Antxr2, Ap1m2, Ap3b2, Apba1, Arfgap1, Arhgap26, Armc2, Arnt2, Atp8b1, Atp8b2, Bean1, Bhlhe22, Boc, Brd9, Casp1, Cav2, Ccdc136,
Ccn3, Cd34, Cdc25b, Cdh20, Chrd, Clstn2, Cnih3, Col23a1, Col26a1, Col5a1, Coq10a, Coro1a, Crhbp, Ctps2, Cyp4x1, Dennd3, Dock9, Drc1, Drp2, Dtl, Dtx4, Efr3a, Endou, Ero1b, Espn,
Eya1, Faah, Fads3, Fah, Fat4, Fbxo34, Fermt1, Fyb2, Galnt11, Galnt17, Gls, Gng2, Gns, Gpc4, Gpd1l, Gpd2, Grk3, Grm2, Grp, Hdac10, Hdac9, Hjurp, Htr5a, Hunk, Igfbp5,
Igfn1, Ildr2, Itga4, Jakmip3, Kcnc2, Kcnc4, Kcnt2, Kit, Kndc1, Krt12, Lama4, Lamc2, Lct, Lss, Ltk, Map3k9, Marchf1, Mars1, Mef2c, Met, Miat, Mlip, Mpdz, Mpped1, Mturn,
Ncald, Nell2, Ninl, Nptxr, Npy1r, Nr2f1, Nrbp2, Nrxn1, Nt5dc3, Ntng1, Ntsr1, Nudt14, Nudt4, Nwd2, P2rx4, Pak5, Pam, Pamr1, Pdk1, Pdzrn3, Pfkfb4, Pias3, Pkd1l3, Pla2g4e, Plch1,
Plekha7, Pofut1, Prcp, Prdm8, Prkcg, Prph, Prr13, Prr36, Ptger3, Ptprk, Rap1gap2, Rhebl1, Rnasel, Rnf144b, Rsad1, Rskr, Rxfp1, Satb1, Scamp5, Scnn1a, Sema4f, Septin9, Sertm1, Sestd1, Shc2,
Shisa5, Slc26a8, Slc30a3, Slc35f5, Slc60a1, Slc6a7, Slc7a8, Slit1, Sprn, Stmn4, Stx1a, Syt16, Syt7, Tafa1, Tafa2, Tbata, Tbc1d25, Tcf24, Tcf4, Tenm2, Tfr2, Tgm3, Tmem145, Tmem44, Tox,
Trafd1, Trhde, Trim3, Trpm4, Trpv2, Tshz2, Tshz3, Ttc13, Tubgcp2, Unc13b, Usp43, Vill, Vip, Vps8, Wnt9a, Wrn, Yipf2, Ypel1, Zmat4, Zranb3
